CPC006 TYKNU 6H-pp-110-22.2
Homo sapiens, Enrichr library LINCS L1000 Chem Pert

Set type: genes differentially expressed after treatment with a drug or compound
Resource: https://clue.io/

Up-regulated or higher (44):
- APMAP (adipocyte plasma membrane associated protein)
- PTMA (prothymosin alpha)
- INTS9 (integrator complex subunit 9)
- HUNK (hormonally up-regulated Neu-associated kinase)
- BPESC1 (blepharophimosis, epicanthus inversus and ptosis candidate 1)
- HUS1 (HUS1 checkpoint clamp component)
- CLEC4A (C-type lectin domain family 4 member A)
- FAM184A (family with sequence similarity 184 member A)
- CCNC (cyclin C)
- ARTN (artemin)
- PDE4DIP (phosphodiesterase 4D interacting protein)
- MPC2 (mitochondrial pyruvate carrier 2)
- ACSL1 (acyl-CoA synthetase long chain family member 1)
- AGPAT1 (1-acylglycerol-3-phosphate O-acyltransferase 1)
- TIMELESS (timeless circadian regulator)
- APEH (acylaminoacyl-peptide hydrolase)
- NPRL3 (NPR3 like, GATOR1 complex subunit)
- ARHGAP26 (Rho GTPase activating protein 26)
- LSM14A (LSM14A mRNA processing body assembly factor)
- BBIP1 (BBSome interacting protein 1)
- CDC14B (cell division cycle 14B)
- HLA-DRA (major histocompatibility complex, class II, DR alpha)
- TRPM3 (transient receptor potential cation channel subfamily M member 3)
- UBR7 (ubiquitin protein ligase E3 component n-recognin 7)
- KIF22 (kinesin family member 22)
- COPS8 (COP9 signalosome subunit 8)
- NPTN (neuroplastin)
- KLF9 (KLF transcription factor 9)
- ALDH3A2 (aldehyde dehydrogenase 3 family member A2)
- COPS7B (COP9 signalosome subunit 7B)
- AKAP17A (A-kinase anchoring protein 17A)
- ERG28 (ergosterol biosynthesis 28 homolog)
- ATP1B1 (ATPase Na+/K+ transporting subunit beta 1)
- TMEM230 (transmembrane protein 230)
- NTRK2 (neurotrophic receptor tyrosine kinase 2)
- ENPP1 (ectonucleotide pyrophosphatase/phosphodiesterase 1)
- INPP5D (inositol polyphosphate-5-phosphatase D)
- CXCR4 (C-X-C motif chemokine receptor 4)
- TAF5 (TATA-box binding protein associated factor 5)
- OPTN (optineurin)
- KDR (kinase insert domain receptor)
- KDM4A (lysine demethylase 4A)
- PLPBP (pyridoxal phosphate binding protein)
- PMS2P1 (PMS1 homolog 2, mismatch repair system component pseudogene 1)

Down-regulated or lower (72):
APOO, DDR1, H4C4, CACNB1, ADSS2, ADCY2, CDC25B, CETN2, CASKIN2, KCTD5, DNPH1, AOX1, ADH7, FDFT1, DOCK9, LAMP5, ABCC8, CCL5, PTK2B, CDKN2A, ABCC6, EPS8L2, FKBP4, EHMT1, CRB1,
SLC5A6, HOXA10, ARHGAP25, ELAC2, ARHGAP22, DEPDC5, FXYD5, MMP2, MYO1F, ADRA1A, C2, CALM1, BCR, LST1, APBB2, CWC25, GNAS, CENPC, AMZ2, MMP1, GGA2, ZC3H7B, F11R, CYP1A1, AHNAK,
EED, PLCB3, MAGEB2, AKR1B1, TERF2IP, SH3BP5, AIMP2, AQP1, HOXA11, NIPSNAP2, GP2, PGRMC1, KLHL21, DPH2, CYP2A7, ABL1, CAPZA2, ATXN7L1, COG7, YJU2, PPP2R5D, GABRR2
